CPC014 VCAP 24H-1391-0741-10.0
Homo sapiens, Enrichr library LINCS L1000 Chem Pert

Set type: genes differentially expressed after treatment with a drug or compound
Resource: https://clue.io/

Up-regulated or higher (14):
- AKT1 (AKT serine/threonine kinase 1)
- ANK1 (ankyrin 1)
- B4GALT7 (beta-1,4-galactosyltransferase 7)
- CDKN2D (cyclin dependent kinase inhibitor 2D)
- DDB1 (damage specific DNA binding protein 1)
- GNG5 (G protein subunit gamma 5)
- HHLA1 (HHLA1 neighbor of OC90)
- PKIG (cAMP-dependent protein kinase inhibitor gamma)
- PLXDC1 (plexin domain containing 1)
- PTK2B (protein tyrosine kinase 2 beta)
- RNASEH2A (ribonuclease H2 subunit A)
- SGF29 (SAGA complex associated factor 29)
- SKIC2 (SKI2 subunit of superkiller complex)
- SLC29A1 (solute carrier family 29 member 1 (Augustine blood group))

Down-regulated or lower (35):
AAGAB, AGK, ANAPC5, APOBEC3A, ARID4B, ASB4, ASPN, ATP2C1, AZI2, BAZ2A, CCL5, CD33, CD84, CMPK1, CPNE3, CPS1, CRCT1, CYP1A2, EIF3G, FUBP1, GPR161, ITGB4, KCNJ13, KCNJ14, KRT31,
LHCGR, MOG, NNT, NUP210, OPLAH, OSBPL7, P2RY13, PPP2R5D, PROS1, RASGRF1
